# Lomeguatrib

Organism: Homo sapiens
Source: Enrichr library LINCS L1000 Chem Pert Consensus Sigs
Set type: genes differentially expressed after treatment with a drug or compound
Resource: https://maayanlab.cloud/sigcom-lincs/#/Download

Up-regulated or higher (244):
ABCG2, ACSF2, ACTG2, ACTN1, ADAP1, ADD3, AHCY, AHCYL1, AK4, AKR7A2, AKR7A3, ALAD, ALDH4A1, ALDH5A1, ALDH6A1, AMACR, ANO1, ANO10, ANXA5, APOE, ARHGEF6, ARL6IP1, ATP2B4, ATP5F1A, ATP5MC2,
ATP6V1G1, BBOF1, BIK, BIN1, BRD2, BSPRY, CAPN2, CAPZB, CASP2, CAST, CCK, CDH1, CDH3, CES1, CFDP1, CIAO3, CLEC11A, CNN1, COG7, COQ8A, COX4I1, CRIP1, CRIP2, CRYBG1, CSRP1,
CST3, CTSB, CX3CL1, CYBA, CYFIP1, CYP46A1, DAXX, DCXR, DGKZ, DHTKD1, DIRAS3, DLG5, DLK1, DNTT, DRC9, DSP, DUT, E2F2, EBAG9, EFCAB14, EFHD1, EFNB2, EIF2S3, EIF4B, EIF5A,
ENO2, EPHA3, EPHA4, ERGIC3, ETFB, ETNPPL, EVL, EYA2, FAM171A1, FHL1, FKBP5, FLNA, FOXC1, FRMD4B, FTO, FUCA1, GABRP, GANAB, GATA2, GATA3, GCNT1, GLG1, GMDS, GPER1, GPM6B,
GRAMD1C, GRK2, GSAP, GSN, GSTK1, GSTZ1, GUCY1A1, HAMP, HAT1, HDHD5, HEBP1, HERC5, HERPUD1, HLA-A, HLA-B, HSP90B1, HSPD1, IARS2, ID1, ID4, IDH2, IER2, IFT122, IGFBP2, IGFBP5,
IL17RB, IMPDH2, IQCK, IQGAP2, ITGA6, JAG1, JUNB, KCNMB1, LAGE3, LGR5, LMO4, LRBA, LTBP3, LTF, MAST3, MCCC2, MDK, MED24, METRN, MGP, MMP12, MRTFB, MSX1, MT1E, MUC5AC,
MXI1, MYBPC1, MYH11, MYLK, MYO5C, NAAA, NEBL, NFATC3, NHERF1, NKX3-1, NME4, NPDC1, NPTXR, NPY, NR2F2, NRGN, NRN1, NTRK2, P4HB, P4HTM, PABPC3, PDE4B, PDE8B, PDP1, PEG3,
PENK, PFKL, PGAM1, PIP, PLOD2, POLE3, PPP1CA, PRKCB, PRKCH, PROM1, PRPF4, PTN, QDPR, R3HDM2, RAB13, RAMP1, RARRES1, RBL2, RBP1, RGS4, RNASET2, RNF141, RNF167, RPL13, RPL39L,
RPN2, SARAF, SAT1, SCAND1, SCD, SCG2, SEC14L2, SERINC3, SERINC5, SERPINA3, SFRP1, SH3YL1, SHTN1, SIGLEC15, SLC2A3, SMAD1, SNAP25, SNCA, SORBS2, SORD, SOX9, SPAG4, SPATA2L, SRC, ST6GAL1,
STEAP1, STOM, SYT1, TARBP1, TCF7, TF, THBS4, TMBIM6, TMC5, TMSB15A, TNC, TNFSF10, TNIK, TOMM20, UCHL1, WIPF2, YWHAB, ZKSCAN1, ZNF652

Down-regulated or lower (248):
ACP5, ACSL4, ADAMTS1, ADGRF5, ADGRG2, ADH1B, AEBP1, AHNAK2, AKR1C1, AKR1C3, ALOX5AP, AMIGO2, AP5M1, ARHGDIB, ARMCX1, ARMCX2, ASNS, ATF3, AXL, BACH1, BEX3, BICC1, BST2, C4BPA, CAMSAP2,
CASP10, CCL2, CCL8, CCN1, CD36, CD40, CD55, CDA, CDC20, CDKN2C, CELF2, CEMIP, CEP170, CFH, CHAC1, CIAPIN1, CILP, CLCA4, CLEC2B, CLIC5, CNIH4, COA3, COL10A1, COL16A1, COL4A1,
CREB1, CRISPLD2, CST1, CTSK, CXCL10, CXCL11, CXCL14, CYP4B1, CYTIP, DCN, DDAH1, DENND1B, DLC1, DOCK9, DPP4, ELOVL1, ELOVL4, EPS8L2, EXT1, FABP4, FAM13A, FBLN1, FOLR1, FST, FUT1,
G0S2, GALNT14, GCNT3, GLS, GMFB, GOLT1B, GPNMB, GPRC5A, GPX3, GRB14, GREM1, GSPT2, HLA-DQB2, HMGN3, HNRNPH3, HOPX, HPGD, HSPA6, IFIT1, INAVA, INHBA, ITGB1BP1, ITSN2, JCHAIN, KANK1,
KLK5, KRT7, L1CAM, LAMA3, LAMB3, LAMP5, LGALS3BP, LPAR1, LPCAT1, LPIN1, LPL, LRRC15, LUM, LY96, LYPD1, MAF, MAGEA3, MAGEA6, MALL, MAP3K9, MAP7, MET, MGLL, MMP11, MNAT1,
MOSPD1, MTRR, MX2, MXRA5, NDNF, NFKBIA, NINJ2, NKX2-1, NMNAT2, NNMT, NOTCH1, NOTCH2, NOTCH2NLA, NR3C1, NUAK1, NVL, NXN, ORC1, OSBPL3, P2RX5, P3H2, PAEP, PDGFC, PDGFD, PDGFRL,
PDZD2, PEG10, PFKM, PLAT, PLEKHM1, PLS3, PLXNC1, PMP22, POLR2I, POLR3C, PON3, PPIC, PPIF, PPM1B, PRR15L, PTPN3, PXDN, QPCT, QSOX1, RABAC1, RARRES2, RELB, REV3L, RFTN1, RGS13,
RGS16, RGS2, RHOBTB3, RIT1, RNASE1, RNF115, ROBO1, RP2, RSAD2, RTN2, S100A12, S100A8, SAMSN1, SC5D, SCEL, SCG5, SCGB1D2, SCGB2A1, SCNN1A, SDC1, SERPINB2, SERPINE2, SERPINF1, SFN, SFTPA2,
SFTPB, SGCE, SGK1, SIKE1, SLC19A2, SLC20A1, SLC25A46, SLC27A6, SLC34A2, SLC38A1, SLC39A8, SLC43A3, SLPI, SNAI2, SOCS1, SOS2, SPINK1, SPON2, STK17A, STUB1, SWAP70, TAF9, TASOR2, TAX1BP3, TGDS,
THBS2, TIMM13, TIMM9, TIMP3, TIPARP, TM4SF1, TMEM158, TMEM176B, TNFRSF17, TP53I3, TRIB3, TSPAN12, TUBA1A, TXNDC9, UCHL3, UCP2, UPP1, VDR, WWC3, ZBED2, ZEB1, ZFPM2, ZNF586
